Set: Mswi Smarcb1 Smarcb1-Null Settings GSE124903 11
Species: Homo sapiens
Database: Enrichr library RNAseq Automatic GEO Signatures Human
Study: GSE124903
Set type: genes differentially expressed between conditions of a GEO RNA-seq study

Up-regulated or higher (250):
ABI3BP, ACSS1, ADAM9, ADAMTS1, ADAMTS6, ADGRG6, ADGRL4, AHRR, AKR1E2, ALG10B, ALG13, ALKBH3, ANKRD20A1, ARSL, ASAH1, ATP11C, ATP6AP2, ATP6V0E2, BBC3, BCHE, BCLAF3, BICC1, BIRC3, BNC1, BRME1,
BRWD3, C1GALT1C1, C5orf63, CA8, CALB2, CALCRL, CAMK2D, CASK, CDIN1, CDO1, CKLF, CNPY1, COL10A1, COL1A2, COL25A1, COL5A2, COL6A3, CRACR2A, CSRP1, CST1, CTHRC1, CUL4B, CYP27A1, CYTL1, DDX3X,
DISC1, DOK5, DSEL, EDA2R, EDNRB, EID3, ELAPOR2, ELK3, ELL2, ELMOD1, EN2, EOMES, EPHA3, ERBB4, FAABTP, FAM181A, FAM199X, FAS, FBLN5, FBXO4, FGF13, FLI1, FN1, FOLH1, FOXG1,
FPGT, FRG1HP, FRG1JP, FUNDC1, GABRA1, GAS2L1, GK, GLRB, GLUD2, GNG11, GPNMB, GPR37, GRIA3, GSTK1, GYG1, HCK, HIVEP2, HLA-B, HNF1B, HS3ST1, HSPB8, HTRA1, IAH1, IFI44, IFI44L,
IFIT5, IKZF1, IL13RA1, IL1RAP, IRAK1, JAM2, KCTD18, KCTD20, KLF4, KLF5, LAMA2, LDOC1, LGALS3, LGALS8, LHX8, LMCD1, LONRF3, LPAR6, LRFN5, MAML2, MCF2, MCTP1, MED14, MEIS1, MGLL,
MLC1, MNS1, MTTP, NCKAP5, NCR3LG1, NDP, NFKB1, NIPAL4, NPAS3, NPNT, NPRL3, NRK, NSMCE1, NTN1, NTN4, NXT2, OCRL, OGFRL1, OR7E38P, OSGIN1, OXTR, PABPC4L, PCDH10, PCDH15, PCDH19,
PCDHA11, PCDHB2, PCGF5, PDE12, PHF19, PHKA2, PIGH, PIGT, PLIN2, PLOD2, POGLUT3, POSTN, POU3F3, POU3F4, PPP1R14BP3, PRLR, PRR16, PTGS2, PTPRB, PTX3, PVR, PXDC1, RAB32, RAB40A, RAD51C,
RADX, RARRES1, RBM41, RERG, RETSAT, RFTN1, RFX2, RIN3, RND3, RNF128, RNPEPL1, RP11-313J2.1, RPS6KA3, RUNX1, SATB2, SCCPDH, SELENON, SEMA5A, SERPINB6, SHC3, SLC16A2, SLC17A5, SLC25A24, SLC25A5, SLC25A53,
SLC7A5, SLFN11, SMARCA1, SOWAHB, SOWAHC, SPARCL1, SPP1, STAG2, STK17B, SYTL2, TAF7, TBX5, TCAM1P, TCEAL9, TCERG1L, TEX264, TGFBI, TGFBR2, TLR4, TMCC3, TMEM106C, TMEM158, TMEM161B, TMEM47, TNFAIP2,
TRHDE, TRPS1, TSLP, TSPO, TUBB8, VAMP4, WDR44, XIAP, XK, ZBTB33, ZBTB6, ZC3HAV1L, ZCCHC12, ZFP28, ZFP3, ZNF300, ZNF429, ZNF572, ZNF578, ZNF583, ZNF677, ZNF726, ZNF736, ZNF883, ZSCAN5A

Down-regulated or lower (250):
TSTD1, LIN28A, ZNRF2, CTD-3138B18.4, SEMA3F, CD52, PDE7A, DNM1, TBC1D3I, PLCH1, ATP2B1, SALL4, BIN1, CRTAC1, BRWD1, SOX12, ATP9B, COQ10A, CACNA1S, PDE9A, GUCA1A, RIC3, FKBP11, NHERF1, LRP1,
GYS1, UCP2, KIF13B, SLC6A11, PIK3C2A, GTPBP1, RELCH, ALDH6A1, SLC13A4, ZNF721, UBP1, BAHD1, RP11-1275J23.3, BCAM, GUSBP2, VWA1, MT-ATP8, ISCA1P1, YBX2, SIX3, SLC22A31, MTRNR2L8, GDPD2, GTF2IP4, GBP5,
KCNA3, CHML, F8, EHBP1, GON4L, ZNF502, C16orf54, EIF4E2, TAF1, RBM25, PMEL, CD27, WDR6, LRBA, CTB-63M22.1, LRRC34, KEL, RAB3B, SAP130, GDF11, TPSG1, CACUL1, MCRIP2P1, SRSF10, BST2,
HIF3A, TRIM71, ENO2, RP11-366M4.11, ITGA7, PLXNB1, BLOC1S6, CLK2, CSMD2, TLE1, SLC12A7, NBEA, ZIC2, USP49, ETV3L, PCDHB3, PTCD3, FABP3, TSSC2, SPEG, TSPAN4, TNNT1, PYGM, STRC, MCC,
MAP3K9, DNMT3A, PAN3, ZBTB7A, TMEM278, VPS13A, SELENOI, SFRP1, CH17-5A7.1, NNAT, ACBD7, PLEKHO2, SLC5A12, CNN2, GTF2I, CACNA1G, PISD, SYNGAP1, NXPH3, CTTN, MCUB, VCF1, SALL3, AIPL1, SOX15,
UQCRHL, G3BP2, CSPP1, OTOF, SNRPEP4, C6orf141, UGT3A1, SALL1, PPFIBP1, EXOC3L1, CAMK1G, AGRN, THEM4, CACNA1H, GPX3, ZNF585B, WDFY2, PTGES3L-AARSD1, RP11-78H18.2, MNMIP1, MYO7A, USP46, SLC1A6, CAMK2G, NR6A1,
ZNF571, SLC35B4, EPM2A, OPTC, GRAMD1B, ATP1A2, PPP1R9A, SYT9, EMD, NUDT16, SLCO1A2, CECR2, SLC6A8, ODF2L, UBE2SP2, BTAF1, NLK, HINT1, SERPINF1, TRIM17, SCG5, AGFG1, CTD-2124B8.2, PCCA, VN1R2,
FGFR2, PNN, SLC16A9, CHD6, SLMAP, FAM171A2, KCNA5, FSIP2, RBM26, PGAM2, PRPF38B, CMIP, SCAI, BPTF, DENND4C, MFHAS1, STRIP2, TRIM61, ALDH4A1, BRMS1L, DHX57, PCNX1, PRAM1, ATPAF1, RUNDC1,
INTS6, MYL11, FANCL, CACNA2D4, USP2, MTERF4, CACHD1, GPR61, TXNDC16, NYNRIN, KLHL3, PRUNE2, ORMDL3, FNBP1P1, ZIC5, RPL14P1, RET, ORC4, MED12L, TCF20, NLRP2, STPG4, EIF4A2, C2CD2, TSGA10IP,
CROCC, GTF2IRD1, CA11, MTNAP1, SPINK5, PACSIN2, SLC25A29, PNISR, ANKRD24, ZBTB9, PCDHGB7, PGD, ALMS1, BRCC3, GRIK5, OR7E12P, RCN2, SH3PXD2A, OTX2, DRC8, RBM8A, ZMYM2, TRIM33, ZNF33A, INPPL1
